Gene set: CPC004 HCC515 6H-droperidol-10.0
Species: Homo sapiens
Database: Enrichr library LINCS L1000 Chem Pert
Set type: genes differentially expressed after treatment with a drug or compound
Resource: https://clue.io/

Up-regulated or higher (66):
- ACAA2 (acetyl-CoA acyltransferase 2)
- ACTL7A (actin like 7A)
- ADAMTS8 (ADAM metallopeptidase with thrombospondin type 1 motif 8)
- ARF6 (ARF GTPase 6)
- BRD3OS (BRD3 opposite strand)
- BTF3P11 (basic transcription factor 3 pseudogene 11)
- CD63 (CD63 molecule)
- CHAC1 (ChaC glutathione specific gamma-glutamylcyclotransferase 1)
- COL4A3 (collagen type IV alpha 3 chain)
- COPS7B (COP9 signalosome subunit 7B)
- COPS8 (COP9 signalosome subunit 8)
- CRYGA (crystallin gamma A)
- CRYGB (crystallin gamma B)
- CRYGC (crystallin gamma C)
- CTRB2 (chymotrypsinogen B2)
- EPHX2 (epoxide hydrolase 2)
- FERMT2 (FERM domain containing kindlin 2)
- FSD1 (fibronectin type III and SPRY domain containing 1)
- GAPDH (glyceraldehyde-3-phosphate dehydrogenase)
- GNL3L (G protein nucleolar 3 like)
- HSPG2 (heparan sulfate proteoglycan 2)
- HTR5A (5-hydroxytryptamine receptor 5A)
- IL13RA1 (interleukin 13 receptor subunit alpha 1)
- IMPG1 (interphotoreceptor matrix proteoglycan 1)
- INF2 (inverted formin 2)
- IQCH (IQ motif containing H)
- ITCH (itchy E3 ubiquitin protein ligase)
- ITGB1BP1 (integrin subunit beta 1 binding protein 1)
- KAZN (kazrin, periplakin interacting protein)
- KIF22 (kinesin family member 22)
- KLHL9 (kelch like family member 9)
- KRT4 (keratin 4)
- KTN1 (kinectin 1)
- LMX1B (LIM homeobox transcription factor 1 beta)
- LOC100507009
- MAP3K7 (mitogen-activated protein kinase kinase kinase 7)
- MAPK1IP1L (mitogen-activated protein kinase 1 interacting protein 1 like)
- MARS1 (methionyl-tRNA synthetase 1)
- MDN1 (midasin AAA ATPase 1)
- MLEC (malectin)
- MYCBP2 (MYC binding protein 2)
- NCAPD2 (non-SMC condensin I complex subunit D2)
- NCR1 (natural cytotoxicity triggering receptor 1)
- NPAS2 (neuronal PAS domain protein 2)
- NRXN2 (neurexin 2)
- NUDT21 (nudix hydrolase 21)
- PHKA1 (phosphorylase kinase regulatory subunit alpha 1)
- PPID (peptidylprolyl isomerase D)
- PPP2R5D (protein phosphatase 2 regulatory subunit B'delta)
- PTPN13 (protein tyrosine phosphatase non-receptor type 13)
- RELB (RELB proto-oncogene, NF-kB subunit)
- RTN3 (reticulon 3)
- SEC63 (SEC63 protein translocation regulator)
- SNHG20 (small nucleolar RNA host gene 20)
- SYNRG (synergin gamma)
- TAF6 (TATA-box binding protein associated factor 6)
- TAPBPL (TAP binding protein like)
- TJAP1 (tight junction associated protein 1)
- TM4SF1 (transmembrane 4 L six family member 1)
- TOX4 (TOX high mobility group box family member 4)
- VIPAS39 (VPS33B interacting protein, apical-basolateral polarity regulator, spe-39 homolog)
- WASHC3 (WASH complex subunit 3)
- YME1L1 (YME1 like 1 ATPase)
- ZFAND5 (zinc finger AN1-type containing 5)
- ZKSCAN5 (zinc finger with KRAB and SCAN domains 5)
- ZNF451 (zinc finger protein 451)

Down-regulated or lower (26):
- DOCK6 (dedicator of cytokinesis 6)
- ACSBG1 (acyl-CoA synthetase bubblegum family member 1)
- ZNHIT6 (zinc finger HIT-type containing 6)
- ECEL1 (endothelin converting enzyme like 1)
- COQ8A (coenzyme Q8A)
- CPS1 (carbamoyl-phosphate synthase 1)
- RAC2 (Rac family small GTPase 2)
- HSD17B12 (hydroxysteroid 17-beta dehydrogenase 12)
- ZSCAN12 (zinc finger and SCAN domain containing 12)
- AP1S2 (adaptor related protein complex 1 subunit sigma 2)
- ATP6V1F (ATPase H+ transporting V1 subunit F)
- ADCY2 (adenylate cyclase 2)
- CDK10 (cyclin dependent kinase 10)
- ZNF79 (zinc finger protein 79)
- ZNF783 (zinc finger protein 783)
- HSP90AA1 (heat shock protein 90 alpha family class A member 1)
- CD164 (CD164 molecule)
- ZNF839 (zinc finger protein 839)
- CD6 (CD6 molecule)
- ZPBP (zona pellucida binding protein)
- ARID5B (AT-rich interaction domain 5B)
- FDFT1 (farnesyl-diphosphate farnesyltransferase 1)
- CEP57 (centrosomal protein 57)
- ZNHIT2 (zinc finger HIT-type containing 2)
- GPER1 (G protein-coupled estrogen receptor 1)
- ABLIM1 (actin binding LIM protein 1)
